MAST2 knockdown 96h A375
Homo sapiens, Enrichr library L1000 Kinase and GPCR Perturbations

Set type: genes differentially expressed after knockdown, knockout, mutation or overexpression of the named gene
Resource: https://clue.io/

Up-regulated or higher (300):
NR2E3, BTK, GDPD2, GPR176, CEBPA, RPS15, ZBTB39, NOP16, KIF25-AS1, POLR1G, CHRNA10, RPL27, DOLK, PIK3R4, EPB41L5, RHO, ZNF197, CHEK2, ATP6V0A2, ALKBH1, SETDB1, ADAMTSL2, PHEX, ZCCHC4, ZNF273,
PSG11, MTERF4, P2RX3, NGDN, PSMD5, ZNF510, HPS1, BICRA, SEMA3E, PRDM2, MED17, FMO6P, GAS8-AS1, FEZ2, IL21, TP53AIP1, SARDH, EMC6, PLD1, TEX13A, TRMO, CABP2, PSME3IP1, RNPS1, VN1R1,
IST1, MTNR1A, ADAMTS6, GPR27, PML, PRLR, GNAO1, GRIN2C, SRPK2, RPL39, MRPS12, CHRNB3, MTNAP1, SCAND2P, GRM1, FRS2, SMG8, RAB3GAP1, RPS24, PWAR5, CACFD1, ARHGAP1, PDE7B, H3C6, R3HCC1L,
GPR132, RASGRF1, ZNF549, FETUB, HTR4, BMP8A, SDHD, HES2, CBX8, SLC5A5, SDAD1, ZNF200, TACR1, AP4S1, PIGL, RPS20, VPS11, RASGRP2, PMS2P3, OR2H1, CDK5R1, PDX1, SP2, TNFSF18, AKAP8,
IKBKE, NIPAL2, OPA3, PTPRB, IL21R, ULBP1, DTX3, VIPR2, LINC00574, CRKL, CDX4, MYB, ATP2B2, PEF1, RPS3A, SRRT, LAMA3, ZNF696, PTPN1, ZNF250, ASMTL-AS1, TMEM8B, RPL30, NSG2, ADGRV1,
GTF3C5, MTMR8, CRYBB2P1, GTF2H1, PLA2G3, RBMS2, DTX2P1-UPK3BP1-PMS2P11, TECTA, RBM48, GEMIN7, COX4I1, YIPF1, PHLPP2, ZNF550, CYLC1, CDC40, SLC25A30, KCNA4, TLX2, FLJ20712, LOC100130741, RPS10, AFG2B, COQ8B, LCT,
LMBR1L, RRP12, KIAA1654, CWC25, GFOD1, ZNF263, NMT1, TOM1L2, RPL37, PCDHGA11, KLHL20, RHPN1-AS1, NFKBIB, RPP38, CCR8, N4BP1, CDH8, POLM, PPARD, GUCA1A, GCM1, MINDY3, GLP1R, PPIA, MAU2,
RBM34, BUD31, RTF1, MED6, DGCR2, EIF3J, ARFGEF2, HINFP, MED27, ASTE1, NR6A1, MTF1, RPL9, GRIP1, MUL1, ZNF235, ADAMTS13, BIRC2, PCDHGA10, GAD2, GATA2, BICDL1, EEF1G, DOLPP1, ERP44,
DCAF13, DMP1, IRS4, ZSCAN32, PTPN21, TFG, PRPF18, FFAR3, CACNA1C, GP5, GTPBP1, ALG13, CYTH3, GMEB2, TP63, TMPRSS6, MOCS3, SNTG2, ODAD2, ISG20L2, PDCD1LG2, GPR32, SIRT4, DDX28, RPS3,
OR2H2, CNGB3, RPLP0, PKD1, MAGI2, LOC145678, TMLHE, ZNF614, ZNF764, STARD5, RPN1, FAM32A, TSPY1, PLCB2, VAV2, LINS1, SPATA6L, CRYGD, MRTFA, HOXD9, ZKSCAN5, BAIAP2L2, CYP2C19, RRN3P1, ZNF79,
ZNF343, CNR2, PCDHB11, SNAP25, FRMD8, TEDAR, HTR1E, ZBTB17, MAPKAPK5-AS1, LY6G6E, TFIP11, PI4K2A, VCPIP1, HRH3, P2RX2, GALK2, RPUSD2, CFAP20, ARFRP1, PCDHB12, ABCA11P, UMPS, ST7, PRPF38B, ATP2B3,
EHMT1, PDIA2, H2BC11, NUFIP1, GPR50, RPS23, OR2B2, PCDHGA3, NCLN, PHKG2, TEX28, ZNF576, CACNA1G, SMIM7, RYR2, GABPB1, NOP14-AS1, RPL7A, HS3ST3B1, GFER, OR2S2, NECTIN1, EAPP, PLAGL2, ZNF3

Down-regulated or lower (300):
ABCB11, ACTG1, ADAM18, ADAM30, ADAM3A, ADRA1D, ADRB1, AFF1, ALDH3B1, ALMS1, ANKRD2, ANP32CP, ANXA2P1, APOBEC3C, APOE, ARAP1, ARSB, ATF7, ATP8B3, ATXN2L, ATXN8OS, BAZ2A, BBS9, BICRAL, BPY2,
BTNL2, C22orf46P, C2CD3, C5AR2, C6orf15, CADM3, CAT, CBL, CCDC134, CCDC33, CCDC85B, CCDC87, CCHCR1, CD300A, CDH20, CEP131, CFAP46, CFL1, CHD5, CHRNE, COASY, COPB2, CRTAC1, CRYBA1, CSN2,
CUL3, CYLC2, CYP2A7P1, DCLK2, DDIT4, DIAPH3, DNAH3, DNAJC28, DNASE2B, DOCK5, DPH2, DPY19L1, DRAP1, DRD4, DSTNP2, DTNB, DUSP4, DYM, DYNC1H1, EFNA2, EIF4G2, EIF5B, ELK4, ELOA2, EML3,
ENTREP3, EPHA5, EPRS1, ERBB3, ETFB, EYA3, F2RL3, FAM120A, FAM149B1, FASLG, FBXO24, FBXW10B, FN3K, FOXD2, FOXE3, FOXN1, FSCN3, FYCO1, GABRA3, GAL3ST4, GAN, GAPDH, GBF1, GBX2, GIP,
GLRA1, GNAT1, GNAT2, GNAT3, GPR135, GPR25, GPR31, GPR75, GRK1, GRM7, GSG1, GTF2A2, H3-4, HR44, HSPA8, HUWE1, IBTK, ICMT, IFNA4, IFNA7, IFNA8, IFNW1, ITGB1, ITGB5, KCNA6,
KCNH6, KCNJ9, KCNV2, KIF13A, KIF1C, KIF3C, KIR2DL1, KIR2DL3, KIR2DS3, KIR3DL1, KIR3DS1, KIT, KLK13, KRT36, KRT84, LIM2, LINC01963, LMNA, LOC100131532, LOC389906, LOC730227, MADD, MAP2K5, MAP2K7, MAP4,
MAPK1IP1L, MAST2, MBD2, ME3, MED25, MPL, MTA2, MTMR10, MTOR, MUC1, MYH15, MYOZ3, NAA11, NABP1, NAP1L4, NBR2, NCR3, NEK1, NENF, NF1, NIN, NIT1, NPHP4, NSD1, NT5M,
NTN1, NUDT18, NUDT7, NYX, OAZ3, OGG1, OPN1SW, OR10H2, OR1E1, OR2F1, OR7A10, OR7E24, OTUD4, OTUD7B, P3H4, PAX4, PBRM1, PCDH11Y, PCDHB17P, PCNA, PCNX1, PDCD2, PDE12, PDE3A, PEX5L,
PGAM2, PIAS3, PIDD1, PITPNM1, POU6F2, PPP1R2C, PPP1R3A, PPP2R5A, PPP2R5E, PPY2P, PRDM9, PRKAA2, PRKACG, PRKN, PRPS1L1, PRSS23, PSME2, PTDSS2, PTGDR, PTP4A2, PXN, PYGO1, RAB27B, RAD17, RB1,
RDH8, RECQL4, RNF17, RPAP2, RPL13P5, RPS13, RRAGA, RUFY3, RUNX2, RXFP3, S100A13, S100A6, SCTR, SEMA3B, SH2B1, SHH, SIGLEC8, SIM1, SLC12A3, SLC2A4, SLC30A4, SLC30A5, SLC39A2, SMIM2, SNTB2,
SOCS7, SOX14, SP3P, SPATS2, SPIN2A, SPTBN5, SRPX2, SSTR1, ST3GAL4, STAMBP, STIM1, STK38, SUGP1, SUGP2, SYT12, TAS2R13, TAS2R16, TAS2R8, TBL1Y, TBX6, TCEA2, TCP10L3, TK2, TMCO1, TNK2,
TP73, TRIM45, TRIM48, TROAP, TSBP1, TSSK1B, TTLL3, TTLL4, TTLL5, ULK4, UPK3A, USP34, VAC14, VPS16, XCR1, YIF1B, ZBTB22, ZBTB7C, ZFR2, ZIC4, ZMYM4, ZNF142, ZNF221, ZNF280B, ZNF81
